# trichostatin A-1835

Organism: Homo sapiens
Source: Harmonizome dataset CMAP Signatures of Differentially Expressed Genes for Small Molecules
Set type: small molecule perturbation
Association: gene-small molecule associations by differential expression of gene following small molecule perturbation
Measurement: gene expression by microarray

Increased expression (100):
- KMO (kynurenine 3-monooxygenase)
- PCNX2 (pecanex 2)
- ERN2 (endoplasmic reticulum to nucleus signaling 2)
- DNAJC6 (DnaJ heat shock protein family (Hsp40) member C6)
- TPST1 (tyrosylprotein sulfotransferase 1)
- KRCC1 (lysine rich coiled-coil 1)
- BTN2A2 (butyrophilin subfamily 2 member A2)
- EXTL2 (exostosin like glycosyltransferase 2)
- APBB2 (amyloid beta precursor protein binding family B member 2)
- NDRG2 (NDRG family member 2)
- BIK (BCL2 interacting killer)
- PROCR (protein C receptor)
- WDR19 (WD repeat domain 19)
- RIMS3 (regulating synaptic membrane exocytosis 3)
- BACE1 (beta-secretase 1)
- AAMDC (adipogenesis associated Mth938 domain containing)
- MARCKS (myristoylated alanine rich protein kinase C substrate)
- ECI2 (enoyl-CoA delta isomerase 2)
- FNBP1L (formin binding protein 1 like)
- ITIH4 (inter-alpha-trypsin inhibitor heavy chain 4)
- LIMA1 (LIM domain and actin binding 1)
- TSPAN13 (tetraspanin 13)
- CAMSAP2 (calmodulin regulated spectrin associated protein family member 2)
- CDKN1C (cyclin dependent kinase inhibitor 1C)
- MAP2K6 (mitogen-activated protein kinase kinase 6)
- TSPYL2 (TSPY like 2)
- KIF5C (kinesin family member 5C)
- ABCA7 (ATP binding cassette subfamily A member 7)
- MAPRE2 (microtubule associated protein RP/EB family member 2)
- APOE (apolipoprotein E)
- NCAM1 (neural cell adhesion molecule 1)
- POGLUT2 (protein O-glucosyltransferase 2)
- TESK2 (testis associated actin remodelling kinase 2)
- GPR65 (G protein-coupled receptor 65)
- MARK4 (microtubule affinity regulating kinase 4)
- EFNA3 (ephrin A3)
- PCGF2 (polycomb group ring finger 2)
- SPINT1 (serine peptidase inhibitor, Kunitz type 1)
- ATP13A2 (ATPase cation transporting 13A2)
- MYH10 (myosin heavy chain 10)
- WLS (Wnt ligand secretion mediator)
- CAPRIN2 (caprin family member 2)
- MLLT3 (MLLT3 super elongation complex subunit)
- SCML1 (Scm polycomb group protein like 1)
- CD70 (CD70 molecule)
- BHLHE41 (basic helix-loop-helix family member e41)
- EPB41L2 (erythrocyte membrane protein band 4.1 like 2)
- ARMC9 (armadillo repeat containing 9)
- BMAL1 (basic helix-loop-helix ARNT like 1)
- TPBG (trophoblast glycoprotein)
- MPZL1 (myelin protein zero like 1)
- F12 (coagulation factor XII)
- PLS1 (plastin 1)
- PTCH1 (patched 1)
- FEZ1 (fasciculation and elongation protein zeta 1)
- PFN2 (profilin 2)
- KIAA0040 (KIAA0040)
- RGL1 (ral guanine nucleotide dissociation stimulator like 1)
- CYP2A6 (cytochrome P450 family 2 subfamily A member 6)
- CDR2L (cerebellar degeneration related protein 2 like)
- PEX3 (peroxisomal biogenesis factor 3)
- TSPAN4 (tetraspanin 4)
- GCDH (glutaryl-CoA dehydrogenase)
- CRYL1 (crystallin lambda 1)
- RECK (reversion inducing cysteine rich protein with kazal motifs)
- ABHD6 (abhydrolase domain containing 6, acylglycerol lipase)
- H1-0 (H1.0 linker histone)
- GCH1 (GTP cyclohydrolase 1)
- MBOAT2 (membrane bound glycerophospholipid O-acyltransferase 2)
- STXBP1 (syntaxin binding protein 1)
- CD59 (CD59 molecule (CD59 blood group))
- MAST2 (microtubule associated serine/threonine kinase 2)
- CPM (carboxypeptidase M)
- TCN1 (transcobalamin 1)
- CPNE3 (copine 3)
- RABAC1 (Rab acceptor 1)
- PRKAR2B (protein kinase cAMP-dependent type II regulatory subunit beta)
- CEP70 (centrosomal protein 70)
- RIN2 (Ras and Rab interactor 2)
- HOXA1 (homeobox A1)
- ATP10D (ATPase phospholipid transporting 10D (putative))
- RPS4Y1 (ribosomal protein S4 Y-linked 1)
- APP (amyloid beta precursor protein)
- ATP8B2 (ATPase phospholipid transporting 8B2)
- ID3 (inhibitor of DNA binding 3)
- TUBB2A (tubulin beta 2A class IIa)
- PPFIBP1 (PPFIB scaffold protein 1)
- POU4F1 (POU class 4 homeobox 1)
- MYBL1 (MYB proto-oncogene like 1)
- SERPINI1 (serpin family I member 1)
- ATP1B1 (ATPase Na+/K+ transporting subunit beta 1)
- FUCA1 (alpha-L-fucosidase 1)
- TUFT1 (tuftelin 1)
- ST3GAL5 (ST3 beta-galactoside alpha-2,3-sialyltransferase 5)
- PEX1 (peroxisomal biogenesis factor 1)
- GSDME (gasdermin E)
- CYB5R1 (cytochrome b5 reductase 1)
- TPD52L1 (TPD52 like 1)
- CREB3 (cAMP responsive element binding protein 3)
- SUGP1 (SURP and G-patch domain containing 1)

Decreased expression (100):
ABHD18, ADGRE5, ANP32A-IT1, AP5S1, ARB2A, ARHGAP45, ATAD3A, ATP8B1, AVEN, BRD9, C8orf33, CARD9, CBFA2T3, CCL2, CCNJ, CENPT, CISH, CLEC11A, CLPB, CLSPN, CLTCL1, COG7, CSF1R, DCUN1D2, DDX54,
DIP2A, FES, FHL3, FPGS, GINS4, GRAMD4, GUSBP3, HIRA, HMGB3, HMGB3P1, IFIT2, IFIT3, IFITM3, ISG15, ITPKB, JUNB, KAT2A, KATNBL1, KBTBD11, LANCL2, LRRC37A3, MAFG, MCM9, MCRS1, MEPCE,
MON1B, MPDU1, MRTO4, MX1, MX2, NIP7, PMF1, PMM2, PRRG4, PSMB10, PTPN7, PTPRCAP, PUS1, PUS7, RCC1L, RFWD3, RGS19, RNF125, RNH1, RPP40, RRS1, SCO2, SH2D3C, SLC43A1, SNHG3,
SUZ12P1, TASL, TINF2, TMEM186, TOR4A, TRMT2B, TRPM2, TUBA3C, UBE2O, UBXN8, UEVLD, UNG, UPK3A, URB2, UTP20, XAF1, YJU2, ZBED1, ZNF264, ZNF573, ZNF574, ZNF652, ZNF675, ZNF721, ZNF804A
